MGS143 Murine quad beta sarcoglycan def v ctl PMID Unknown
Mus musculus, Enrichr library SysMyo Muscle Gene Sets

Set type: genes differentially expressed in disease samples or models against controls
Resource: http://sys-myo.rhcloud.com/

Up-regulated or higher (263):
Acin1 Acp1 Acvrl1 Adam19 Adgre1 Adsl Adss1 Aldh3a1 Alox5ap Anxa1 Anxa10 Anxa4 Anxa7 Aprt Asb2 Atp2a2 ATP5JRPS12 AUP1MARCH7 Aurka Azin1 Bag1 Bckdhb Bdkrb2 Blnk Bnip3
Btg3 Ca11 Cacna2d1 Cacybp Capza1 Capza2 Ccl2 Ccn2 Ccna2 Cct4 Cdk1 Cdk14 Cdk7 Cdkl2 Cetn2 Cfap20 Ckb Clasrp Clec2i Clec4a2 Clec7a Cnih1 Col14a1 Col5a2 Copg2
Cript Csnk1g3 Ctla2a Ctnna1 Ctnnd2 Ctsc Ctss Dazap2 Dctpp1 Dexi Dhx15 Dll1 Dnaja1 Dnajb9 Dolpp1 Dpp4 DUSP13 Dvl1 Ect2 Eif2s3x Eif3a Eif4g2 Ensa Eps8 Erbin
Evi5 Evl Exoc7 Ext1 Extl3 Faah Fads3 Fap Fbln2 Fbn1 Fbxo6 Fgd3 Fgf15 Fgf2 Fgfr4 Fhl2 Fpr-rs3 Fxr1 Gadd45a Gas2l1 Gas6 Gdap2 Gdi2 Gfer Gm10076
GM15887TRIM30A Gm7334 Gpank1 Gpr180 Guca2b Guk1 H1f2 H2bc22 H3f3a H3f3b Hgh1 Hnrnph2 Hoxa2 Hrc Hs2st1 Hsf1 Id2 Ifi203 Ifngr1 Igfbp7 Iigp1 Ipo8 Ipp Irx3 Itgb1bp2
Itgb2 Jak1 Elk3 Klf5 Klf9 Ldha Lemd3 Lgals3 Lgmn Lilrb4a Lmx1b Lrp5 Ly86 Ly96 Lyz1 Mad1l1 Map2 Map3k19 Marcks Max Mcm4 Mdfic Mea1 METTL9MLX Mga
Mgp Micos13 Mkrn2 Mmp14 Mmut Mob4 Morf4l2 Mpeg1 Mrc1 Myf6 Myoc Myog Naa10 Ncam1 Nck1 Nedd4 Neu1 Nmu Noct Nr5a2 Hrg Nsa2 Opn1mw Osmr Pax4
Pdcd6ip Peg3 Perp Pfkfb3 Plat Plod2 Podxl Pkd2 Pros1 Psmb6 Psmc1 Pthlh Ptma Ptpn12 Ptprc Pycard Rb1 Rbbp4 Rbx1 Rcn2 Rfng Cck Rit1 Rpl41 Rpl7
Rps12-ps3 Rps17 Rps6ka1 Runx2 S100a1 Samhd1 Sap30 Sat1 Septin2 Serp1 Set Sp5 Siva1 Skap2 Slc14a2 Slc16a2 Slc30a5 Slc35a2 Slc35b4 Slc7a10 Slit3 Smarcal1 Smarcc1 Smim11 Smpdl3a
Snx1 Sprr2d Srpk3 St3gal5 St6gal1 Strap Sumo1 Syt1 Tdg Tectb Tesk1 Tex9 Tfg Tfpi2 Tgif1 Thap11 Thy1 Tmeff2 Tmem165 Tnip1 Tnni2 Tnnt2 Tpt1 Traip Trap1a
Trim25 Trim54 Tusc2 TXN1STAM Tyk2 Ube2e1 Vamp5 Vasp Ywhae Zbtb17 Zc3h8 Zfp207 Zfp467
